# Genes Changed In dSPNs Of zQ175DN Vs HdhQ20 PMID32681824

Organism: Homo sapiens
Source: Enrichr library HDSigDB Human 2021
Set type: gene signatures collected for Huntington's disease research
Resource: https://www.hdinhd.org/

Genes (1122):
ABCA1, ABCD2, ABCF1, ABCG2, ABHD14B, ABI1, ABI2, ABI3BP, ABL2, ABLIM2, ACAP2, ACAP3, ACAT2, ACSL6, ACTN4, ACVR1C, ACYP2, ADCY5, ADD1, ADD2, ADGRA3, ADORA2A, AEBP2, AFF3, AGAP2,
AGAP3, AGFG2, AGL, AGO2, AGO4, AGTRAP, AHCYL1, AHDC1, AHI1, AHNAK, AHSA2P, AIFM2, AJM1, AK7, AKAIN1, AKAP5, AKAP6, AKAP9, AKR1A1, AKT2, AKT3, ALG2, ANGPTL2, ANKRD11, ANKRD13A,
ANKRD17, ANKRD33B, ANKRD35, ANKRD45, ANKS1B, ANLN, ANO3, ANTKMT, ANXA5, AP1AR, AP1S1, APMAP, APOE, AREL1, ARF3, ARHGAP20, ARHGAP32, ARHGAP33, ARHGAP42, ARHGEF9, ARID3B, ARID5B, ARK2C, ARL15, ARL4C,
ARMCX5-GPRASP2, ARPP19, ARPP21, ARRB1, ASB16, ASH1L, ASS1, ATAT1, ATF6, ATF7IP, ATG13, ATG7, ATL2, ATOH8, ATP1B1, ATP1B2, ATP2A2, ATP2B1, ATP2B2, ATP5F1C, ATP6AP1, ATP6V1F, ATRAID, ATXN1, AUTS2,
B2M, BAG5, BAHCC1, BAIAP2, BANP, BCAP31, BCL11B, BCL2, BCR, BEND3, BEX1, BEX2, BEX3, BID, BNIP2, BPHL, BRAF, BRD4, BRINP3, C8orf44-SGK3, CACNA2D3, CACNB1, CACNB2, CACNB3, CACNG2,
CACNG3, CACNG4, CALM1, CALM2, CALM3, CALN1, CAMK1D, CAMK2B, CAMK2D, CAMK2N1, CAMK4, CAMKK1, CAMKK2, CAMKV, CAMSAP1, CAMTA2, CAP1, CARM1, CASP7, CAST, CBFA2T3, CBX4, CBX6, CCDC122, CCM2,
CCND2, CCNG2, CCNK, CCNT2, CD200, CD4, CD81, CDC42, CDCA7, CDH18, CDH4, CDHR3, CDK13, CDK17, CDK19, CDK5R1, CDK5R2, CDK7, CDKL5, CDKN1A, CEBPA, CELF1, CELF3, CELF5, CEP104,
CEP126, CEP128, CERS2, CHD4, CHI3L1, CHL1, CHN1, CHST1, CHTF8, CIART, CIC, CIPC, CIRBP, CIT, CITED2, CKB, CLASP2, CLEC16A, CLSPN, CLVS1, CNR1, CNST, COBL, COCH, COMMD3,
COPA, COPG1, COPRS, CORO2A, CORO2B, COX6B1, COX7B, CPLX2, CPNE2, CPNE9, CRACDL, CREBRF, CRIP2, CRTC1, CRY1, CRY2, CST3, CTNNA1, CTNND2, CTTNBP2, CTXN1, CX3CL1, CXCL14, CXXC4, CXXC5,
CYFIP2, CYLD, DAB1, DAB2IP, DACH1, DAGLA, DAPK1, DAZAP2, DBP, DCAF17, DCAF6, DCAF7, DCLK1, DCX, DDC, DDI2, DDIT4L, DDN, DDX17, DDX3X, DDX3Y, DDX5, DDX6, DEGS1, DEK,
DENND11, DERPC, DGKB, DGKZ, DGLUCY, DHRS1, DHTKD1, DIRAS2, DIS3, DLD, DLEU7, DLG2, DLG4, DLGAP2, DLGAP3, DMTN, DMXL2, DNAI4, DNAJB4, DNAJB5, DNAJC15, DNAJC2, DNAJC8, DNM1L, DNMT3A,
DOCK3, DOCK4, DOCK7, DPP10, DPP8, DPY19L3, DPY30, DPYSL3, DRAP1, DRD1, DRD2, DSP, DSTN, DUSP1, DUSP14, DUSP18, DUSP3, DUSP6, DUSP7, DUSP8, DYM, ECE2, ECHS1, ECI2, EFNB3,
EGR1, EGR2, EGR3, EGR4, EHMT2, EIF2AK2, EIF4A2, EIF5, ELMO1, EML1, EMX2OS, ENAH, ENC1, ENDOD1, ENKUR, ENTPD5, EPB41L1, EPYC, ERC2, ERCC6, ERF, ERGIC3, ETFBKMT, ETFDH, ETNK1,
ETV5, ETV6, EXTL2, EYA1, EZR, F3, FABP7, FAF1, FAH, FAHD2A, FAHD2B, FAIM2, FAM110B, FAM120A, FAM163B, FAM168A, FAM168B, FAM184B, FAM219A, FAM3C, FAM43A, FAM53B, FARSB, FAT1, FBXL16,
FBXL3, FBXO44, FEZ2, FGFR1OP2, FHIP2B, FIGN, FKBP14, FLYWCH1, FMC1, FMC1-LUC7L2, FMNL1, FNBP4, FOXG1, FOXK2, FOXO1, FOXO3, FOXP1, FPGT, FRMD4B, FSCN1, FUS, G6PC3, G6PD, GABRA1, GABRG1,
GAP43, GAREM1, GAS5, GAS7, GASK1B, GATAD2B, GCC2, GCSH, GDI1, GEMIN7, GFOD1, GGACT, GIT1, GLRX, GNA11, GNAI2, GNAO1, GNB5, GNG3, GNG4, GNG5, GNG5B, GNG7, GPCPD1, GPD1,
GPI, GPM6B, GPR155, GPR26, GPR6, GPR83, GPR88, GPRASP1, GPRASP2, GPRIN3, GPT2, GPX6, GRAMD1B, GRIPAP1, GRM4, GRM5, GRTP1, GSG1L, GSK3B, GSTM1, GSTM2, GSTM5, GSTO1, GTF3C6, GUCY1A2,
GZF1, HACD2, HADH, HDAC1, HDAC11, HDAC5, HDAC9, HECW2, HES6, HEXB, HIGD2A, HIGD2B, HINT1, HIP1, HIPK1, HIPK4, HIVEP2, HLF, HMGN1, HMGN3, HMGN5, HNRNPUL2, HOMER1, HPCA, HPCAL4,
HRAS, HRH3, HRK, HSD17B11, HSDL2, HSPA8, HTR1B, HTT, ID4, IER5, IER5L, IFI27, IFI27L1, IFI27L2, IFNGR2, IFT22, IGSF10, IL17RC, ILDR2, IMP4, IMPACT, INF2, INKA2, INPP4A, INPP5J,
INPPL1, INSYN2B, IPPK, IQSEC1, IQSEC2, IRGM, ITGA9, ITGAV, ITPKA, ITPR1, IVNS1ABP, JADE2, JAK2, JCAD, JOSD1, JPH4, JUP, KALRN, KAZN, KBTBD11, KCNAB1, KCNB1, KCNIP2, KCNIP3, KCNK2,
KCTD1, KCTD17, KDM2A, KDM3A, KDM3B, KDM4B, KDM7A, KHSRP, KIAA0232, KIAA1217, KIAA1549L, KIF5B, KLF13, KLF9, KLHDC2, KLHL2, KLHL4, KMT2A, KRT9, LACTB2, LAMP1, LAPTM4A, LAPTM4B, LDLRAD4, LGALS8,
LIMCH1, LINGO3, LMO2, LPCAT4, LPP, LRRC10B, LRRC9, LRRN1, LRRN3, LRRTM1, LSM14A, LYNX1, LYNX1-SLURP2, LZTS1, LZTS3, MAMLD1, MAOA, MAOB, MAP1A, MAP3K12, MAP3K3, MAP6D1, MAPK1, MAPK4, MAPK6,
MAPK8IP1, MARCKS, MARCKSL1, MARK2, MAST3, MBD2, MBD6, MBNL1, MBNL2, MCF2L, MCTP1, MDGA2, MEAF6, MED15, MEF2D, METAP2, MGST1, MIB1, MIDN, MIF, MINK1, MKRN1, MKRN4P, MLF2, MLLT1,
MMP11, MN1, MORF4L1, MORF4L2, MORN2, MPP2, MPRIP, MRAS, MRO, MRPL39, MRPL48, MRTFB, MSL1, MSRB2, MTCL1, MTF1, MTPN, MTUS2, MXD1, MXI1, MYH14, MYL6B, MYO18A, MYO6, MYRIP,
MYT1L, N4BP2, N4BP2L1, NAA50, NACC1, NAGK, NAPA, NARF, NAV1, NAV2, NBDY, NCEH1, NCKAP1, NDFIP2, NDRG2, NDRG4, NDST3, NDST4, NDUFA12, NDUFB3, NDUFB8, NDUFC1, NDUFC2, NDUFC2-KCTD14, NEBL,
NECAB1, NEDD4L, NEDD8, NEK7, NETO1, NETO2, NF1, NFE2L1, NGEF, NHSL2, NIN, NINJ1, NOL4L, NOMO1, NOMO2, NOMO3, NOVA1, NPAS2, NR1D1, NR1D2, NR3C1, NR4A1, NR4A3, NREP, NRGN,
NRIP1, NUS1, OLIG1, OMG, ONECUT1, OSBPL8, OTUD4, P4HA1, PACS1, PACSIN1, PARD3, PARP1, PARVA, PCBD2, PCDH10, PCDH11X, PCDH11Y, PCDH19, PCDH20, PCDHB11, PCDHB12, PCDHB13, PCDHB8, PCDHGC3, PCP4,
PCSK1N, PDE10A, PDE1B, PDE4A, PDE4DIP, PDE7B, PDIA3, PDP1, PDPK1, PDPK2P, PDXK, PDZD2, PEG10, PEG3, PELI1, PELI2, PENK, PER1, PER2, PER3, PFKFB3, PFN1, PGBD5, PHACTR1, PHYH,
PHYHIP, PIAS1, PICALM, PIK3C2B, PIM1, PIP5K1C, PITPNC1, PITPNM2, PLAAT3, PLCB1, PLCB3, PLEKHA5, PLEKHB1, PLEKHG2, PLEKHM1, PLK2, PLK5, PMEPA1, PMM2, PNRC1, POGLUT3, POLR2A, POLR2B, POU3F1, POU3F3,
POU4F1, PPM1F, PPP1CA, PPP1CB, PPP1R12C, PPP1R16B, PPP1R1A, PPP1R1B, PPP1R37, PPP1R9B, PPP2R2A, PPP2R2C, PPP2R5A, PPP2R5D, PPP3CA, PPP3CB, PPP3R1, PPP4R4, PPP6R1, PPTC7, PRAF2, PRDX1, PRDX2, PRDX4, PREX2,
PRIMA1, PRKCA, PRKCB, PRKCE, PRKCI, PRKCZ, PRKRA, PRNP, PRPF19, PRPSAP1, PRR13, PRR14L, PRRC2A, PRRT2, PRUNE2, PRXL2A, PSAT1, PSD, PSD3, PSMC6, PSME1, PSME2, PTCD1, PTK2B, PTMS,
PTP4A2, PTPN11, PTPN5, PTPN7, PTPRZ1, PURA, PWWP2B, PYGB, PYURF, R3HDM1, RAB15, RAB5B, RAB6B, RABAC1, RALGAPA1, RALGPS2, RAP1GAP, RAP2A, RAPGEF2, RAPGEF4, RAPGEFL1, RARB, RASD2, RASGEF1A, RASGRP1,
RASL11B, RASSF3, RBFOX1, RBFOX3, RBM11, RBM28, RBM34, RBM39, RCAN2, RCN2, RDX, REEP5, REST, RFLNB, RGS10, RGS12, RGS14, RGS19, RGS20, RGS4, RGS7BP, RGS9, RHOBTB2, RHOT2, RIC8B,
RIDA, RILPL1, RIN1, RIPOR1, RMND5A, RMND5B, RMRP, RNF111, RNF144A, RNF169, RNF40, RNF44, RNF6, ROMO1, RPL39, RPRD1A, RPRM, RPS6KA2, RPS6KA4, RPS6KA5, RRAGD, RUBCN, RUFY3, RUNDC1, RUNX1T1,
RYR1, S100A10, S100B, S100PBP, SAMD14, SAT2, SBK1, SBNO1, SCAPER, SCARB2, SCCPDH, SCD, SCG3, SCG5, SCN2B, SCN4B, SCRN1, SDHA, SDHAF4, SEC14L1, SEC16A, SELENOM, SEMA7A, SEPTIN11, SEPTIN3,
SEPTIN5, SERINC1, SERTAD2, SESN3, SETD2, SF3B6, SFMBT2, SFXN3, SGK3, SH2D5, SH3BGRL, SH3BGRL2, SH3BGRL3, SH3RF2, SHANK3, SHISA2, SIK1, SIK2, SIK3, SIN3A, SIPA1L1, SIPA1L3, SKAP2, SKI, SLC16A14,
SLC18B1, SLC1A3, SLC25A23, SLC25A25, SLC25A38, SLC35B1, SLC41A1, SLC4A4, SLC6A1, SLC6A8, SLC8A2, SLMAP, SMAD3, SMAD4, SMAP2, SMARCC2, SMARCD1, SMARCD3, SMC4, SMG7, SMIM26, SMIM30, SMPD4, SMPDL3A, SMURF1,
SNAPIN, SNRNP70, SNRPN, SNTB2, SNURF, SOCS7, SOD2, SORBS1, SORT1, SOX11, SPACA6, SPATA13, SPATA2L, SPCS1, SPEN, SPRED1, SPRED2, SPRY2, SPTBN2, SREBF2, SREK1, SRF, SRGAP3, SRM, SRP14,
SRP9, SRPK1, SRRM2, SRSF5, SSBP4, ST8SIA3, STAT1, STC1, STMN2, STOX2, STRN, STX1B, SUPT6H, SYNDIG1L, SYNE1, SYNGAP1, SYNPO, SYNPO2, SYP, SYT2, SYTL2, SYTL5, TACC1, TAGLN3, TANC1,
TAOK1, TAOK2, TATDN1, TBC1D20, TBC1D30, TBC1D8, TBCA, TBCB, TCEAL3, TCEAL5, TCEAL9, TCERG1, TCF7, TCP11L1, TDRP, TEAD1, TEF, TESC, THOC7, THRAP3, THSD7A, TIAM2, TIMP2, TJP1, TLE1,
TLK1, TLNRD1, TMEM114, TMEM147, TMEM183A, TMEM183BP, TMEM196, TMEM229A, TMEM238, TMEM245, TMEM263, TMEM278, TMEM43, TMEM59, TMEM64, TMOD1, TMOD2, TMSB4X, TMX4, TNIK, TNNT2, TNS1, TNS2, TOM1L2, TOMM70,
TONSL, TPM1, TPM2, TPPP, TRAK1, TRAM1, TRAPPC1, TRERF1, TRIM11, TRIM37, TRIM9, TRMT2B, TSC1, TSEN15, TSHR, TSPAN31, TSPAN6, TSPOAP1, TTC3, TTL, TTLL11, TTYH3, TUBA4A, TUBB2A, TUBB2B,
TXN, UACA, UBALD1, UBB, UBC, UBE2D3, UBE2G2, UBL3, UBN2, UBQLN4, UBTF, UBXN2B, UPF2, USF2, USP31, USP54, VAMP2, VDAC3, VPS26B, VRK1, VTI1B, VWA5A, VWA7, WIPF1, WIPF2,
WIPF3, WLS, WNT8B, WT1, WWC1, WWTR1, XRCC5, YBX3, YEATS4, YPEL2, YWHAQ, ZBTB10, ZBTB11, ZBTB17, ZBTB18, ZBTB46, ZBTB7A, ZC3H12B, ZC3H12C, ZC3HAV1, ZCCHC7, ZDHHC2, ZEB1, ZFAS1, ZFHX2,
ZFYVE28, ZHX3, ZMAT3, ZMAT4, ZMIZ1, ZMIZ2, ZMYND8, ZNF142, ZNF180, ZNF236, ZNF365, ZNF385A, ZNF488, ZNF532, ZNF609, ZNF664, ZNF706, ZSWIM4, ZSWIM5, ZSWIM6, ZWINT, ZYX

Study: PMID:32681824
